Organism: Homo sapiens
Source: CM4AI KOLF21J CRISPRi Gene Perturbation Atlas, Harmonizome

Up-regulated genes (28):
- ALG14 (ALG14 UDP-N-acetylglucosaminyltransferase subunit)
- ALK (ALK receptor tyrosine kinase)
- ATG16L2 (autophagy related 16 like 2)
- C16orf95 (chromosome 16 open reading frame 95)
- EFHD1 (EF-hand domain family member D1)
- ESYT3 (extended synaptotagmin 3)
- ETV3 (ETS variant transcription factor 3)
- ETV5 (ETS variant transcription factor 5)
- GAS2L1 (growth arrest specific 2 like 1)
- GPC6 (glypican 6)
- HCN3 (hyperpolarization activated cyclic nucleotide gated potassium channel 3)
- ITGB1BP2 (integrin subunit beta 1 binding protein 2)
- LEFTY2 (left-right determination factor 2)
- MEIOC (meiosis specific with coiled-coil domain)
- NWD1 (NACHT and WD repeat domain containing 1)
- PRR19 (proline rich 19)
- PRSS16 (serine protease 16)
- RETREG1 (reticulophagy regulator 1)
- RWDD2A (RWD domain containing 2A)
- TBXAS1 (thromboxane A synthase 1)
- TIGD1 (tigger transposable element derived 1)
- TMEM253 (transmembrane protein 253)
- TMEM255B (transmembrane protein 255B)
- USP21 (ubiquitin specific peptidase 21)
- XRN2 (5'-3' exoribonuclease 2)
- ZBTB45 (zinc finger and BTB domain containing 45)
- ZNF772 (zinc finger protein 772)
- ZNHIT2 (zinc finger HIT-type containing 2)

Silenced gene: AREL1
